Organism: Homo sapiens
Source: Harmonizome dataset Tahoe Therapeutics Tahoe 100M Perturbation Atlas
Set type: drug perturbation
Association: gene-drug perturbation associations by differential expression of gene following drug perturbation
Measurement: gene expression by RNA-seq

Increased expression (100):
FN1, COL6A3, GAPDH, CD44, ITGA5, PABPC1, FNDC3B, WWTR1, MYH9, PDLIM5, MAP1B, PSD3, VEGFA, DPYSL3, LDHA, ATP13A3, MBNL1, EDIL3, UBR5, SPARC, LOX, FTH1, P4HB, VCL, HMGA2,
BNIP3L, CLIC4, SLC6A6, MICAL2, EGR1, FLNA, PRELID2, SMAD3, MSN, TRIO, PALLD, LAMC1, SPTBN1, ECE1, KLF7, COL6A1, STAT1, GRB10, VMP1, CAMTA1, TFPI, AXL, VPS13B, JAK2, LTBP1,
PICALM, RERE, SPOCK1, NOTCH2, ADAM17, PDE4D, SPAG9, CYB5R3, SETD5, GSK3B, H1-0, NAV1, ENO1, NKAIN3, PARP14, SHB, PDIA6, PPP3CA, HSP90AB1, YWHAQ, RASA2, HP1BP3, RIGI, LPP, TAPBP,
UBA6, SQLE, PDE10A, ZC3HAV1, WASF2, ARHGAP29, TGFBI, PPFIBP1, HIVEP2, PSME4, MAP4K4, SLC4A7, EXT1, LENG8, ZBTB20, DSTN, ATXN1, KPNA4, RBFOX2, NFE2L1, APP, ANKRD28, TNIP1, DST, TFG

Decreased expression (100):
- VIM (vimentin)
- IER3 (immediate early response 3)
- HSPA5 (heat shock protein family A (Hsp70) member 5)
- TMSB10 (thymosin beta 10)
- IGFBP3 (insulin like growth factor binding protein 3)
- MT2A (metallothionein 2A)
- NDRG1 (N-myc downstream regulated 1)
- CXCL8 (C-X-C motif chemokine ligand 8)
- CDH13 (cadherin 13)
- RPL35A (ribosomal protein L35a)
- TPM4 (tropomyosin 4)
- CADM1 (cell adhesion molecule 1)
- COL1A2 (collagen type I alpha 2 chain)
- PTMA (prothymosin alpha)
- FTL (ferritin light chain)
- HSP90B1 (heat shock protein 90 beta family member 1)
- F3 (coagulation factor III, tissue factor)
- TIMP3 (TIMP metallopeptidase inhibitor 3)
- TPT1 (tumor protein, translationally-controlled 1)
- CAVIN1 (caveolae associated protein 1)
- ADAMTS6 (ADAM metallopeptidase with thrombospondin type 1 motif 6)
- TMEM158 (transmembrane protein 158)
- STC1 (stanniocalcin 1)
- RPS8 (ribosomal protein S8)
- P4HA2 (prolyl 4-hydroxylase subunit alpha 2)
- MARCKS (myristoylated alanine rich protein kinase C substrate)
- RRBP1 (ribosome binding protein 1)
- PLOD2 (procollagen-lysine,2-oxoglutarate 5-dioxygenase 2)
- MTDH (metadherin)
- EIF1 (eukaryotic translation initiation factor 1)
- KPNB1 (karyopherin subunit beta 1)
- CALR (calreticulin)
- TMSB4X (thymosin beta 4 X-linked)
- COL5A1 (collagen type V alpha 1 chain)
- ABCA1 (ATP binding cassette subfamily A member 1)
- RPLP1 (ribosomal protein lateral stalk subunit P1)
- S100A9 (S100 calcium binding protein A9)
- RPS24 (ribosomal protein S24)
- GNAS (GNAS complex locus)
- HLA-B (major histocompatibility complex, class I, B)
- S100A6 (S100 calcium binding protein A6)
- RPL23 (ribosomal protein L23)
- CLMP (CXADR like cell adhesion molecule)
- COL3A1 (collagen type III alpha 1 chain)
- ARL4C (ARF like GTPase 4C)
- RPL34 (ribosomal protein L34)
- LGALS1 (galectin 1)
- S100A10 (S100 calcium binding protein A10)
- NALF1 (NALCN channel auxiliary factor 1)
- RPL31 (ribosomal protein L31)
- RPS27A (ribosomal protein S27a)
- RPL38 (ribosomal protein L38)
- NAMPT (nicotinamide phosphoribosyltransferase)
- ADM (adrenomedullin)
- LIMS1 (LIM zinc finger domain containing 1)
- SEC61G (SEC61 translocon subunit gamma)
- PNRC1 (proline rich nuclear receptor coactivator 1)
- LOXL2 (lysyl oxidase like 2)
- NPM1 (nucleophosmin 1)
- EEF1D (eukaryotic translation elongation factor 1 delta)
- ACTG1 (actin gamma 1)
- RPS21 (ribosomal protein S21)
- HSPA9 (heat shock protein family A (Hsp70) member 9)
- JARID2 (jumonji and AT-rich interaction domain containing 2)
- HNRNPH1 (heterogeneous nuclear ribonucleoprotein H1)
- BTG1 (BTG anti-proliferation factor 1)
- COL1A1 (collagen type I alpha 1 chain)
- ZMYND8 (zinc finger MYND-type containing 8)
- AHNAK (AHNAK nucleoprotein)
- NAP1L1 (nucleosome assembly protein 1 like 1)
- YWHAB (tyrosine 3-monooxygenase/tryptophan 5-monooxygenase activation protein beta)
- RPS19 (ribosomal protein S19)
- RNF168 (ring finger protein 168)
- VDAC1 (voltage dependent anion channel 1)
- RPL11 (ribosomal protein L11)
- CD63 (CD63 molecule)
- TIMP1 (TIMP metallopeptidase inhibitor 1)
- SLC25A37 (solute carrier family 25 member 37)
- SLC24A3 (solute carrier family 24 member 3)
- LMNA (lamin A/C)
- SLC25A36 (solute carrier family 25 member 36)
- SOX4 (SRY-box transcription factor 4)
- SORBS2 (sorbin and SH3 domain containing 2)
- CCND1 (cyclin D1)
- LAMB3 (laminin subunit beta 3)
- RPL12 (ribosomal protein L12)
- RPL5 (ribosomal protein L5)
- RPS15 (ribosomal protein S15)
- RPL37A (ribosomal protein L37a)
- BNC2 (basonuclin zinc finger protein 2)
- INHBA (inhibin subunit beta A)
- RPS11 (ribosomal protein S11)
- ABI3BP (ABI family member 3 binding protein)
- RPLP2 (ribosomal protein lateral stalk subunit P2)
- RPL9 (ribosomal protein L9)
- IL6 (interleukin 6)
- ITPR1 (inositol 1,4,5-trisphosphate receptor type 1)
- SERPINE2 (serpin family E member 2)
- ST13 (ST13 Hsp70 interacting protein)
- RPL36 (ribosomal protein L36)

Set: Esmolol (hydrochloride)_HS-578T
Esmolol (hydrochloride) perturbation in HS-578T cell line (Tahoe Therapeutics)
